vitamin e mus musculus gpl1261 gse42813 chdir
Mus musculus, Enrichr library Drug Perturbations from GEO 2014

Study: GSE42813
Set type: genes differentially expressed after treatment with a drug or compound
Resource: http://www.ncbi.nlm.nih.gov/geo/

Up-regulated or higher (666):
Rgcc, Neb, Morf4l1, Srsf5, Rpl21, Marcks, Csnk1a1, Cryl1, Krt13, Sf3b2, Psapl1, Hnrnpa3, Pgam2, Tmsb4x, Klf4, Asprv1, Gltp, Rpl38, Gm19579, Rpl34, Ramp1, Slc25a20, Krtdap, Ckm, Rpl37,
Bnip3, Ccni, Cnn3, Usp1, Rpl14, Usp7, Mat2a, Rps28, Ddx39b, Calml3, Ccl25, Snhg8, Ccr9, Srp14, Ddx5, C78997, Fau, Ubb-ps, Trmt112, Pygm, Spop, Tab2, Dynll1, Ets2, Rpa1,
Naca, Sprr2a1, Cd3g, Sbno1, Rpl18, Rps23, Limd2, Rpl6, Gm2710, Trp53inp1, Endou, Stk4, Hspb1, Nrap, Cstb, Ogt, Ptp4a2, Ubb, Oga, Mybpc2, Capzb, Eif4a1, Snrpe, Rps15, Cks1b,
2700079J08Rik, Prelid1, Nr4a1, Lce1f, Rnf187, Rps12, Rps27rt, Rpl31-ps12, Hnrnpc, Nudcd2, Crls1, Phgdh, Tnnc2, Cytip, Clcn3, Ly6d, Pfkm, Mtmr11, Rps29, Rcsd1, Srsf3, Rpl17-ps10, H3f3b, Pcna, Dsc1,
Gm10269, Hnrnpk, Gmfg, Zc3h15, Nono, Txn1, Them5, Ndufa1, Cd74, C230085N15Rik, Mpzl2, Rbbp4, Actr2, Ppargc1b, Jund, Rpl10, Eef2, Hnrnpa1, Ints5, Lypd3, Hnrnpa2b1, Hmgn1, Ccna2, Mtch2, Stmn1,
Pkp1, Rpl30, Rbbp7, Defb4, Map2k7, Cfl1, Glrx, H2-Aa, AI467606, Rpl5, Vdac1, Krt5, Bcl11b, Birc5, Psma5, Xist, LOC100504834, Carnmt1, Lce1d, Kdm6b, Rpl7, Uba52, Dgkz, Eif3f, Lce3a,
Mki67, Nsg2, Pdpr, Abracl, Ttr, Bub3, Pten, Pde4dip, Rps14, Rpl7a, Hspb6, Rpl35, Crabp2, Rps26, E430014B02Rik, Ptpn2, Rps25, Zc3h11a, Gas5, Rasgrp1, Ca3, Dusp1, Myh7, Retreg1, AY036118,
Cux1, Grk6, Dhx9, Nop53, Sh3pxd2a, S100a16, Foxp1, Cbl, Csta1, Mybpc1, Rps3, Rpl26, Psmb4, H2ac23, Myh4, Ampd1, Sec61b, Sema3f, Rpl27, Jakmip1, Erh, Rpl23, G0s2, Tspan13, Rps8,
Rpsa, Ezr, Rpl22, Ubqln2, Gm10129, Nup62, Fbxo32, Calm4, Sptssb, Mcl1, Ppara, Ppp1cc, Tgm3, Trav9d-3, Kcnn4, Krt78, Incenp, Tbca, Trpt1, GM3601, Gm16409, Rpl37rt, Gsta4, Kmt2e, Pcbp1,
BC094435, Rps9, Ramp2, Rps17, LOC434348, Sbsn, Rps3a1, Nap1l1, Marco, Prrc2c, A130040M12Rik, Myl1, Ttn, Rpl27a, Ube2h, Selenow, Npm1, Akr1a1, Lce1a1, Fam107b, Anapc5, Tra2b, Ptprc, Erdr1x, Ctcf,
Gm6788, Tcf7, Set, Krt4, Acadl, Bptf, Cldn25, Prkcb, Rpl13a, Wnk1, Hnrnpab, Slpi, Pabpn1, Gpx2, LOC100044627, Jchain, Pdlim3, LOC100503055, H2az2, Ran, Iqgap1, Dazap2, Ppia, Pfn1, Angptl4,
Rps2, Mylpf, Gm5805, Ccnl1, Ets1, Nme1, Eno3, Ybx1, Nfkbia, Clns1a, Rpl23a, Atp6v0c, Ctsl, Acta1, Tnni2, Rpl13, Cxcl1, G730046D07Rik, Trappc8, Hnrnph1, Ndrg2, Rplp1, Rps19, Elovl1, Tuba1b,
Rps13-ps5, Ssrp1, Nsd3, Calm2, Rpl4, Ewsr1, Lce1a2, Rnps1, Krt14, Cox6a1, Gm6402, Rrm2, Prkar2b, Tcf12, Anp32e, Cct5, Sla, Psmd11, Lztr1, Nucks1, Mybbp1a, Gtf2h4, Cox7a2l, Trir, Cct4,
Crct1, Ubald2, Rpl8, Sf3b5, Rps7, Capza1, Lasp1, Myoz1, Mycbp2, Dnmt1, Itm2a, Ly6e, Rps5, Tnk2, Nipbl, Tlcd3a, Marcksl1, Rps24, Srsf1, Sf3b6, Rnaset2b, Prps2, Kxd1, Rfx7, Tpr,
Ezh2, Fam120a, Pttg1, Pclaf, Rps16-ps2, Rps20, Serpinb12, Il2rg, Teddm3, Eif2s2, Dmkn, Rassf5, Eif1, Rpl11, Arpc5l, Ryr1, Eif3i, Ythdc1, Atl2, Cox6c, Btg2, Dek, Ptp4a3, Ccnd3, Rpl9,
Foxj3, Nherf1, Ube2s, Rps11, Paics, E430024C06RIK, H2az1, Elk4, Bpifa1, Tcra, Smarcd2, Serpinb3a, Fabp1, Rock1, Macroh2a1, Api5, Tpt1-ps3, Pfn2, Rps6-ps4, Hmgcs1, Rnf145, Scd1, Phf5a, Actn3, Glcci1,
Cd3d, Fus, Cdt1, Cnot6, Elp2, Serpinb6a, Snrnp27, Foxn3, Kif22, Ptgr1, Fzd4, Rpl18a, Top2a, Eif3a, St6gal1, Hectd1, Mylk4, Cd24a, Arpc3, Lce3b, Malat1, Hsp90ab1, Suz12, Hmgn2-ps1, Lce3f,
Pck1, Zfp622, Rmnd5a, Hmgb2, Cdkn1a, Actr3, Ptma, Tpm3, Myot, Tnks2, Hars1, Tmed2, Pabpc1, Acap1, Ddx54, Cyfip1, Slfnlnc, Btg1, Ywhaz, Myb, Mcm7, Sprr2a2, P2ry10, Cntd1, Arpc2,
Rps21, Hdac1, Prss16, Ddx17, Rps6, LOC630855, Snord22, Ybx3, Gm10335, Rbm3, Celf2, Cnbp, Ddx6, Neat1, Luc7l2, Pnet-ps, Jpt1, Acsl1, Mcm5, Hnrnpu, Synm, Gdi2, Ada, Sh3kbp1, Krt15,
Rps13, Cd52, Tcrb-J, Ngdn, Sprr3, Trim28, Coro1a, Ube2b, Eif3c, Gm4354, Ddx39a, Srgn, Coro7, Ddc, Adss1, Anp32b, Actg1, Ces1d, Egr1, Slc27a2, Lce1b, Dynlt3, Cbx3, Rsrp1, Pvalb,
Sarnp, Smarcc1, Cmya5, Lbr, Laptm5, Rpl12, Lad1, Lat, Rtraf, Mup19, Sf1, Dck, Slc6a6, Eif3e, Sox4, Lck, Cd3e, Atp6v1f, Tnnt3, S100a14, Atp2a1, Slc6a2, Arf6, Srrm2, Eif4b,
Krt8, Myh2, Impdh2, Ptbp3, Sem1, Tbata, Banf1, Scel, Lypd5, Ube2d3, LOC100504949, Gsto1, Rpl10a, Msi2, Rpl17-ps9, Kpnb1, Xlr4a, Cox5a, Mbtd1, Rps10, Ndufb11, Snrpb, Hbb-bs, Pdk4, Trdn,
Rplp0, Cct2, Hmgb1, Cnp, Pnrc1, Rpl34-ps1, Mdh2, Cd4, Gimap4, Myh8, Srsf7, Rpl35a, Atp6ap2, H19, Krt18, Cyp2e1, Rpl37a, Snrpb2, Fyb1, Mef2c, Trim27, Sf3b1, Myom2, Ccng2, Eef1g,
Cdc20, Zfp526, Rpl3, Cd8a, Ivns1abp, Rptn, Marchf7, Fam25a, Eif4h, Rps18, Tomm20, Nucleolin, Apobec2, Rad21, LOC100503721, Mt4, Clk1, Purb, Rpl41, Sgk1, Gm94, Camk4, Kdelr3, Sdc1, Sptbn1,
Cd8b1, Tpm2, Myh1, Grk2, Rps15a, Nop10, Acaa1b, Serbp1, Ncor1, Thy1, Eef1b2, Cysrt1, Lgals7, Ccm2, Loricrin, Sprr1a, Perp, Arhgdib, Smc4, Synpo2, Rps27a, H2-Ab1, Rps4x, Lce3c, Smarca4,
Dhx15, Rag1, Ucp2, Lce1c, Rpl36a, Ptbp1, Tuba1a, Rpl14-ps1, Eif4g1, LOC665506, Serinc3, Tmsb10, Actb, Cks2, Rpl28, Aldh3a1, Blmh, Mt2, Hnrnpdl, Klhl41, Hnrnpd, Bcl2l11, Pdcd4, Sp1, H2-Ob,
Zfand5, Cxcl12, Cbfb, Pycard, Tbc1d10c, Cnfn, Ralbp1, Btf3, Casq1, Plec, Dntt, Uba2, Hba-a1, Pum2, Mreg, Rplp2

Down-regulated or lower (550):
Ghitm, Mgst1, Comt, Rab5if, Col4a1, Atp5mf, Clic4, Uqcrc1, Atp5f1a, Ak3, Cox8b, C1qb, Mfn2, Prkaca, Mfap4, Tmem45b, Agpat2, Acly, Bbln, Ndufs1, H2bc24, Idh3b, Slc25a1, Aldh1a7, Hint1,
Ifitm2, Dlat, Ehd2, Sftpc, Lactb2, Dnajc15, Htra1, Gm4076, Dhrs7, Cbr2, Mlf2, Qars1, Pln, Slc25a39, Igkv8-30, Atp5f1c, Psmd8, Ndufab1, Ctnna1, Acat3, Tkt, Pank3, Loxl1, Pdk2, Tmem14c,
Actc1, Tcap, Atp5mc1, S100a1, Cyp2f2, Mrap, Mybphl, Adipor2, Tpi1, Fkbp9, Laptm4b, Mpc1, Ighm, Acta2, Ndufa8, Nsdhl, Alas1, Letmd1, Rab3a, Glycam1, Cp, Got2, Mrps6, Mrpl4, Gm6756,
Dld, Me1, Mgp, Mdh2, Dag1, Lipe, Phlda3, Idh3g, Csrp3, H2-K1, Sod2, Col3a1, Ftl1, 2310061I04Rik, Tnni3, Cox8a, Sorbs1, Ndufv1, C4b, Prkag1, Ubc, Bola3, Col1a1, Acsl5, Ly6a,
Kbtbd11, Csrp2, Ptgr2, Miga2, Ndufa9, Gcsh, Fabp4, Rarres2, Mlxipl, Mrpl42, Upk3b, Crip2, Tbca, Fhl2, Cfap68, Acaa2, Lamp2, Myl3, Acot11, Txn2, Rras, Pygl, Atp5me, Tef, Uqcr11,
Elovl3, D5Ertd579e, Ywhag, Reep5, Dstn, Gpi1, C1qtnf12, Ppib, Slc2a4, Ndufv2, Mmd, Insig1, Uqcrq, BB144871, Adissp, Vldlr, Bcap31, Tacc1, Smpx, Ifitm1, Pde12, Sorl1, Uqcrfs1, Bscl2, Nudt4,
Taldo1, Pcx, Cald1, Atox1, Ptger3, Hacd2, Cisd1, Myh6, Sdhd, Slc2a5, Aacs, Decr1, Ldha, Casq2, Laptm4a, Oxct1, Atp5pd, Myoz2, Zdhhc14, Pakap, Parm1, Bgn, Pcolce, Pnpla2, Atp5f1b,
Cdc42, Fabp3, Suclg1, Npc2, Emp1, Epas1, Tufm, Ndufc1, Polr2l, Plac9, Iscu, Arhgdia, Thrsp, Pmp22, Myh9, Ndufv3, Scp2, Cav1, Lpin1, Cyb5a, Acadvl, Aldh1a1, Esrra, Ndufb10, Mybpc3,
Tgm2, Gpd2, Scgb1a1, Tmem147, Cox7a2, Hp, Crip1, Rcan2, GM19393, Retn, Ank, Islr, LOC100505088, Acss2, Dmpk, Slc25a19, Arhgef12, Mrpl12, Gm867, Ifi27l2a, Hsd17b4, Uqcrb, Tubb4b, Cidea, Pom121,
Ntrk2, Gm8894, Dennd5a, Samhd1, Map1lc3b, Glul, Slc38a10, Sdhc, Plin2, Gm12481, Rhob, Nudt7, Ifnar2, Npr3, Hibadh, Micos10, Atp2a2, Rheb, Ldhb, Dbi, Pdha1, BC003965, Ddx3x, Atp5mj, Elovl6,
Deptor, Gm10221, Fbln1, Ndufa5, Hsp90ab1, Timp2, Hadhb, Iglv1, Mat2a, Slc16a1, Ucp1, Selenbp1, Septin9, Ighg1, Aoc3, Myl4, Cst3, GM19820, Prelp, Cat, Msrb1, Mgll, Map1lc3a, Ighg3, Tspan31,
Aplp2, Ryr2, 1600014C10Rik, Igfbp5, Cebpa, Idh1, Pccb, Rexo2, Lamtor1, Ndufb9, Rps6, Tfg, Ssr4, Kcnk3, Grpel1, 1200016E24RIK, Ankrd1, Ahcyl1, Ndufb6, Armc8, Myh7, Ndufs8, Rtp4, Ndufa3, Ncbp2as2,
Gabarap, Mcur1, Mb, Sod1, Lgals3bp, Prdx3, Tmem120b, Sbk1, Igfbp4, Ccdc80, Ptgis, Lrpap1, Mxra8, Gpx4, LOC544903, Uqcc2, Ogdh, Cox19, Sparc, Arf1, Ctsb, Atp5po, Otop1, Lyz1, Rabac1,
Ap3s1, Slc25a3, Atp5f1d, Kdg4, Myl9, Dcn, Ndufa7, Etfa, Scgb3a1, Mbnl1, Pgk1, Ndufb8, Ndufs7, Ppif, Ndufb5, Scd2, Hspa8, Lum, Ndufa12, Hadh, Acacb, Sptan1, Ppp1r3c, Vim, Bkgd,
B2m, Lgals1, Cyc1, H2-Eb1, RAB1, Cyp2a5, G6pdx, Dbp, Rab6a, Cox7a1, Micos13, Htra3, Retnla, Ifitm3, Ptgr3, Pik3cd, Ighg, Pgd, Tm4sf1, Chpt1, Slc25a5, Pcca, B230219D22Rik, Stard10, Mtor,
Cd81, Serpinh1, Trdn, Fn1, Igkv6-20, Ndufs2, Sdhb, Lpl, Rrbp1, Naxe, Ndufs3, Itih5, Pfkl, C3, Sln, Acat1, Gpam, Myo1c, Ltf, Ftl2-ps, H1f2, Cox20, Hspb7, Idh3a, Naa38,
Mcrip2, Cytl1, Ndufa6, Swi5, Bsg, Tmco1, Aldoa, Igh-VJ558, Cox7c, Polr3k, Pebp1, Elob, Serping1, Orm1, Igfbp7, Uqcrc2, Mtpn, Tns1, Ghr, Fth1, Clu, Tsc22d1, Itga8, Fen1, Mzb1,
Cfl1, Nme2, Gns, Atp5pb, Cavin2, Adk, Nrip2, Calr, Dlst, Cox6a2, Tagln, Ptp4a1, Ifi27, Adipoq, F2r, Sod3, Myl2, Gapdh, Ctsd, Gsn, Ppp1r3b, Ndufb4c, Edf1, Prickle4, Acaca,
Gm19494, Col1a2, Srebf1, Prdx6, Eci1, Bpifb1, Rps27l, Pdhb, Atp6v0e, Hadha, Uqcr10, Suclg2, Wfdc2, Pmvk, Rnf11, Sh3bgrl, Slc25a4, Gpx3, Fxyd1, Pgam1, Mdh1, Hsd17b12, S100a11, Ndufb2, H2bc4,
Ccnd2, Psmc4, Cdc34, Coq9, H3c1, Tecr, Ndufb7, Ccnd1, Rmdn3, Cycs, Cd151, Gnas, Capns1, Ptms, Gja1, Myh11, Vdac1, Derl1, LOC100048884, Cd93, Aldh2, Sf3b4, Stom, Steap4, Ywhae,
Dap, Pygb, Atf5, Poldip2, Txndc5, Scgb3a2, Lyz2, Cpt2, Tcp1, Gpd1, Fstl1, Ndufa10, Tnnt2, Mid1ip1, Por, Samm50, Itgb5, Immt, Bc1, Emc6, Timm44, Ndufb11, Hk2, Echs1, Igkv9-120,
Atp5mk, Smdt1, Cryab, Pkm, Cox5b, Slc25a10, Col6a1, Phyh, Taf10, Ndufa11, Mpc2, LOC100505173, Myl7, Ech1, Dgat2, Gstm1, Snx3, Cyb5b, Tnnc1, Eno1b, Col6a2, Phb2, Ndufa13, Morf4l1, Ly6c1
